Set: Genes Down-Regulated In HD Markers In Human Prefrontal Cortex GSE64810
Species: Homo sapiens
Database: Enrichr library HDSigDB Human 2021
Study: GSE64810
Set type: gene signatures collected for Huntington's disease research
Resource: https://www.hdinhd.org/

Genes (1195):
AACS AARS2 ABCA3 ABCB9 ABCC1 ABCF3 ABCG4 ABHD11 ABHD12 ABHD16B ABLIM3 ACAD10 ACAD9 ACAP3 ACAT2 ACLY ACP2 ACTG1 ACTN2 ACTR1A ACTR1B ACY1 ADAM15 ADAM19 ADAM23
ADAMTS13 ADAP1 ADAT1 ADAT2 ADCK1 ADGRA1 ADGRB1 ADGRB2 ADGRE2 ADGRE5 ADGRL1 ADNP2 ADRA1B AGAP1 AGAP2 AGO1 AGPAT1 AGPAT3 AGPAT4 AGRN AHNAK2 AIF1L AK8 AKAP6 AKR7A2
AKR7A3 AKR7L ALAD ALDH1B1 ALG12 ALPK3 AMBRA1 AMER1 AMIGO3 AMPD3 ANAPC2 ANAPC7 ANGEL1 ANK3 ANKMY1 ANKRD13B ANKRD16 ANKRD24 ANKRD39 ANKRD52 ANKS6 ANO8 ANXA6 AP1B1 AP1M1
AP1S3 AP2A1 AP3D1 APBA1 APBB1 APEH APLP1 APP AQP11 AQP12A AQP12B AREL1 ARF3 ARHGAP1 ARHGAP22 ARHGAP33 ARHGDIA ARHGEF11 ARHGEF18 ARK2C ARL8A ARMCX4 ARPIN ARPP19 ARSA
ARSG ARTN ASB1 ASB6 ASCL5 ASIC1 ASL ASPHD1 ASPNAT ASTN2 ATF6B ATG2A ATP13A2 ATP2A2 ATP2B2 ATP2B3 ATP6AP1 ATP6V0A1 ATP6V0D1 ATP9A ATP9B ATR ATXN7L3B B4GALT7 B9D1
BACE1 BAIAP2L2 BAK1 BCAS3 BCL2L2 BCL7A BDH1 BORCS5 BRF1 BRSK1 BYSL C2CD2L CABLES2 CABP7 CACNA1G CACNA2D2 CACNB1 CAD CADM4 CALM2 CALN1 CALY CAMK2B CAMKK2 CAMTA2
CAND2 CANT1 CAPRIN2 CARM1 CARMIL3 CBX6 CCAR2 CCDC148 CCDC180 CCDC51 CCDC57 CCDC71 CCDC9B CCKBR CCNB3 CCND2 CCR10 CCT6B CD276 CD99L2 CDC42BPB CDC42EP2 CDCA8 CDH24 CDHR3
CDIPT CDK16 CDR2L CELSR2 CEP131 CEP170B CEP250 CEP72 CES2 CES3 CFAP184 CFAP263 CFAP46 CFAP61 CFAP74 CGREF1 CHCHD10 CHD8 CHFR CHID1 CHMP6 CHP1 CHRNA4 CHTF18 CIAPIN1
CINP CITED4 CKMT1A CKMT1B CLBA1 CLCC1 CLN6 CLN8 CLSTN3 CLUH CMTR1 CNIH3 CNNM4 CNTNAP1 COG1 COL20A1 COLGALT2 COPG1 COPG2 COPS7A COQ4 COQ6 CORO2B CORO7 COX10
COX15 CPEB1 CPLANE2 CPLX1 CPNE7 CPS1 CRIP3 CRTC1 CRY2 CSAD CSMD2 CSNK1D CTNNBIP1 CTSD CTTN CTXN1 CUEDC1 CX3CL1 CYB561D1 CYB561D2 CYP2E1 D2HGDH DAGLA DAPK2 DBP
DCAF15 DCAF8 DCAKD DCTN1 DDB1 DDHD2 DDX19A DDX41 DDX51 DECR2 DEF8 DENND6B DEPDC5 DESI1 DGCR2 DGKZ DHCR24 DHODH DHX35 DHX37 DHX57 DIP2A DIRAS1 DIRAS2 DIS3L2
DLK2 DMAC1 DMWD DNAAF1 DNAAF8 DNAAF9 DNAH2 DNAH9 DNAJB5 DNAJC11 DNAJC18 DNAJC5 DNAL4 DNPEP DOCK3 DOHH DOLK DOP1B DPP4 DPYSL2 DRC4 DSCAML1 DTD2 DTX4 DUS2
DYNC1H1 DYNC1I1 DYRK1B DZANK1 E2F1 EAF1 EFCAB11 EFCAB6 EFHD2 EHMT2 ELAC2 ELAVL3 ELMO1 ELP2 EMC1 EMD EME2 EML2 EML6 ENDOV ENO2 EOLA1 EOLA2 EPB41L3 EPHB2
EPHB3 EPM2A ERF ESYT1 EVI5L EVL EXOC3 EXOC3L1 EXOC6B EXOC7 EXOC8 EXOG EXTL1 EXTL3 FAAH FABP3 FADS6 FAHD2A FAHD2B FAIM2 FAM131A FAM131B FAM156A FAM156B FAM168A
FAM171A2 FAM174B FAM219A FAM241B FANCA FARP2 FARSA FASN FBF1 FBXL12 FBXL6 FBXO16 FBXO9 FBXW9 FECH FEZ1 FHAD1 FHIP2B FHIT FICD FILIP1 FJX1 FKRP FLVCR1 FLYWCH2
FNBP1 FNDC4 FNDC5 FOXK1 FOXRED2 FPGS FPGT-TNNI3K FREM1 FRMPD1 FRS3 FSCN1 FUS FUT8 FYRD1 FZR1 G6PD GABARAPL1 GABARAPL3 GABBR1 GALE GALNS GALNT17 GALT GATAD2B GATD1
GBF1 GDPD5 GEMIN8 GFRA1 GFUS GGT7 GIPC1 GJD2 GNAO1 GNG7 GON4L GP6 GPAA1 GPATCH4 GPC2 GPI GPR107 GPR173 GPR68 GPR85 GPRASP1 GRAMD4 GRID1 GRIK4 GRIN1
GRK6 GRM3 GSK3A GSS GSTO2 GTF2H4 GTF2H5 GTPBP1 GTPBP2 GTPBP3 H6PD HABP4 HCN3 HECTD4 HERC1 HGH1 HGS HGSNAT HIC2 HID1 HIVEP3 HLCS HMCN2 HMGCR HMGCS1
HMGXB3 HNRNPA1 HNRNPA1L2 HNRNPA1L3 HPS1 HPS6 HS3ST5 HSD17B8 HSPBP1 HTT HUNK HYOU1 IBA57 IFT172 IFT27 IGSF8 IL11 IL17RE IMMT INCA1 INO80B INPP5E INSM1 INSYN1 INTS1
IPO13 IQSEC3 ITPA IVD JMJD4 KATNB1 KAZALD1 KAZN KCNA1 KCNA7 KCND1 KCNF1 KCNH2 KCNH3 KCNIP3 KCNJ9 KCNQ1OT1 KCTD13 KCTD17 KDM8 KIAA0319L KIF13B KIF1A KIF1B KIF24
KIF6 KLC2 KLF16 KLHDC4 KLHL22 KMT2B KRABD3 L3MBTL1 L3MBTL2 LANCL1 LARP1 LAS1L LDB1 LDLRAD4 LENG8 LETM1 LETMD1 LGI3 LHPP LINGO1 LMBR1L LMF1 LMLN LMTK3 LPCAT4
LRFN2 LRFN3 LRRC14 LRRC20 LRRC24 LRRC41 LRRC43 LRRC49 LRRC4B LRRC73 LRSAM1 LSM14B LUC7L2 LY6G5B LY6K LYPD5 MAN1B1 MAN2A2 MAN2C1 MANEAL MAP1A MAP1B MAP3K11 MAP3K12 MAP3K9
MAP4 MAP6D1 MAP7D1 MAPK12 MAPK8IP1 MAPK8IP2 MAPK8IP3 MAPRE3 MAPT MARK2 MAST3 MAU2 MAZ MBLAC1 MBTPS2 MCF2L MCOLN1 ME3 MEAK7 MECR MED14 MED29 MEF2D MEG3 MEG8
MEN1 METTL22 MFN2 MFSD12 MGAT3 MGAT4B MGAT5 MGRN1 MICAL1 MICAL3 MICALL1 MKS1 MLH1 MLXIP MMP15 MNT MOV10L1 MPI MPND MPO MPP2 MPPE1 MPV17 MPV17L MPV17L2
MREG MRI1 MRPS16 MRPS18A MSH5 MTBP MTCH1 MTHFR MTHFSD MTMR4 MTR MVD MVK MYADM MYADML2 MYCN MYO18A MYOZ2 NAA40 NALCN NANOS3 NAPA NAPB NAT10 NAXD
NCAPH2 NCLN NCOR2 NDOR1 NDRG4 NDST1 NDUFAF3 NDUFV1 NECAB3 NEFM NEK8 NEMP2 NEU4 NFASC NFATC2IP NFIC NFIX NICN1 NIPA1 NIPAL3 NIPSNAP1 NIT1 NKAIN2 NKD2 NKPD1
NLGN2 NMRAL1 NOCT NOL3 NOL4L NOL6 NOP9 NOVA2 NPHP4 NPLOC4 NR1I3 NRIP3 NRSN2 NRXN2 NRXN3 NSDHL NT5M NTNG2 NUCB1 NUDCD3 NUMBL NUP155 NUP210 NYAP1 OAZ3
OCA2 OGDH OGDHL OGFOD2 OGFOD3 OPLAH OSBP2 OSBPL5 OSGEP OTUB1 OTUD3 P4HTM PABIR3 PACC1 PACS1 PACS2 PACSIN1 PADI2 PAFAH1B1 PAOX PAQR4 PAQR7 PARN PARVB PCBP4
PCDH1 PCDHGA6 PCDHGA7 PCNX2 PCP4L1 PCSK7 PCYT1B PCYT2 PDCD11 PDE4A PDF PDK2 PEX11G PEX16 PFAS PGAP2 PGAP3 PGP PHF24 PHTF1 PI4KA PIGQ PIGS PIGZ PIK3C2B
PILRB PLA2G5 PLA2G6 PLAGL1 PLEKHB2 PLEKHG4 PLEKHG5 PLPPR1 PLPPR3 PMS2 PNKD PNKP PNMA8B PNPLA7 PNPO PODXL2 POLL POLR1A POLR1G POLR2A POLR3C POMGNT1 POP1 PORCN POU2F2
PPAN PPAN-P2RY11 PPARD PPFIA4 PPM1J PPME1 PPOX PPP1R12B PPP1R12C PPP1R37 PPP1R3E PPP2R1A PPP2R2B PPP2R5B PPP3R1 PPP6R2 PPRC1 PRB1 PRB2 PRB3 PRB4 PRCD PRH1 PRH2 PRKACA
PRKCG PRKRIP1 PRMT1 PRMT6 PRMT7 PRMT8 PROSER3 PRPF40B PRR12 PRR36 PRRC2A PRRC2B PRRT3 PRRT4 PRUNE2 PSEN2 PSKH1 PSMB2 PSMD3 PTCHD4 PTRH1 PWWP3A PXDN PYCR2 PYGB
QARS1 QPCTL QTRT1 R3HDM2 RAB11B RAB11B-AS1 RAB11FIP3 RAB36 RAB37 RAB40A RAB40AL RAB40B RAB40C RAB4B RABGEF1 RABL2A RABL2B RAD54L2 RAD9A RAI1 RANBP17 RAP1GAP RAP1GAP2 RAP1GDS1 RASGEF1C
RASGRF1 RASL10A RBFA RBM20 RBSN RCCD1 RDH13 RECQL5 REEP2 RELB RELL2 RETSAT REXO1 RGP1 RHBDD3 RHOBTB2 RHOV RIC8A RIIAD1 RITA1 RMDN3 RMND5B RNF10 RNF112 RNF121
RNF123 RNF157 RNF187 RNF207 RNF26 RNF31 RNF44 RNFT2 RNMT ROGDI RPH3A RPS6KA4 RPTOR RRP12 RRP7A RRP7BP RS1 RSAD2 RTL8A RTL8B RTL8C RUSC2 RXRB SACK1H SAMD10
SAPCD2 SARM1 SATL1 SAXO4 SBF1 SCAMP4 SCAP SCFD2 SCLT1 SCN11A SCN2B SCN4B SCPEP1 SDC3 SDF4 SDK2 SEC61A2 SEMA4C SEMA6B SEMA7A SERAC1 SERTAD4 SEZ6L2 SF1 SFXN2
SGSH SGSM1 SH2B1 SH3GLB2 SH3PXD2A SH3RF1 SHF SHISA4 SHISA7 SHISAL1 SIDT1 SIDT2 SIGMAR1 SIK3 SIN3B SKIDA1 SLC16A6 SLC1A6 SLC20A1 SLC22A10 SLC22A17 SLC22A25 SLC22A9 SLC23A2 SLC24A2
SLC25A11 SLC25A13 SLC25A16 SLC25A25 SLC27A1 SLC27A4 SLC29A2 SLC2A6 SLC2A8 SLC35B2 SLC35C1 SLC35D4 SLC35E3 SLC35E4 SLC35H1 SLC38A7 SLC39A3 SLC43A2 SLC45A1 SLC48A1 SLC4A3 SLC66A2 SLC68A1 SLC6A17 SLC6A5
SLC7A4 SLC7A8 SLC9A1 SLC9A8 SLIT3 SLITRK1 SMARCA4 SMIM29 SMPD3 SMYD2 SMYD5 SNAPC2 SNAPC4 SNORC SNX12 SNX17 SNX8 SORCS2 SPAG8 SPCS1 SPDYE4 SPECC1 SPEF1 SPEG SPG7
SPNS1 SPOCK2 SPPL2B SPRYD3 SPSB4 SPTBN2 SRD5A1 SRD5A3 SREBF1 SREBF2 ST3GAL3 STARD9 STEEP1 STIM1 STK25 STKLD1 STMN3 STOML1 STPG1 STRADA SUMF2 SYCE1 SYMPK SYNDIG1 SYNGAP1
SYNGR1 SYP SYT12 SZT2 TAB1 TAMALIN TANGO2 TANGO6 TAOK2 TARS2 TASP1 TBC1D10B TBC1D13 TBC1D9B TBCB TBCD TBL3 TCP11L1 TCTA TDRKH TECPR1 TELO2 TENM4 TESC TESMIN
TFAP2E TFCP2 THBS3 THEM6 THOC5 TIGD5 TIMM8A TIRAP TLCD3A TLN2 TM6SF2 TMED4 TMEFF2 TMEM120B TMEM121 TMEM121B TMEM134 TMEM138 TMEM141 TMEM145 TMEM163 TMEM169 TMEM175 TMEM177 TMEM179
TMEM191B TMEM191C TMEM198 TMEM201 TMEM208 TMEM222 TMEM229B TMEM234 TMEM250 TMEM38A TMEM42 TMEM52B TMEM59L TMEM63B TMEM63C TMEM86A TMEM86B TMEM8B TMUB2 TNFAIP2 TNNI3K TNPO2 TOM1L2 TOP3A TPCN2
TPPP TRAPPC1 TRAPPC12 TRAPPC14 TRAPPC6A TRIM3 TRIM36 TRIM50 TRIM62 TRIM9 TRMT2A TRMT44 TRPC4AP TRPM2 TSC2 TSLIG3C TSPOAP1 TSR1 TSR2 TTBK1 TTC16 TTC21A TTC39A TTLL3 TTYH3
TUBA4A TUBB TUBB4B TUBG1 TUBGCP4 TUBGCP6 TULP4 TVP23A TYSND1 U2AF1L4 UBAP2 UBE2O UBE2Z UBFD1 UBOX5 UCK2 ULK3 UNC79 UNKL URM1 USB1 USP20 USP22 USP35 USP4
USP5 USP50 VAC14 VAPB VARS1 VARS2 VASH1 VAV2 VILL VIPR1 VPS11 VPS33B VPS39 VPS53 VSTM2B VWA3A WBP2 WDR37 WDR4 WDR73 WDR77 WDR90 WDR91 WDR97 WDTC1
WNK2 WNT9A WWP2 XPO6 XRCC1 YEATS2 YIF1A YY1AP1 ZBTB45 ZC3H7B ZDHHC24 ZDHHC8 ZFP2 ZFP64 ZFR2 ZFYVE27 ZFYVE28 ZKSCAN1 ZKSCAN2 ZKSCAN3 ZKSCAN4 ZKSCAN7 ZNF142 ZNF169 ZNF213
ZNF235 ZNF267 ZNF382 ZNF414 ZNF449 ZNF496 ZNF512B ZNF526 ZNF541 ZNF557 ZNF558 ZNF629 ZNF696 ZNF764 ZNF786 ZNF836 ZNF841 ZNF852 ZNRD2 ZZEF1
